Leucovorin-1500 mg/kg in CMC-Rat-Bone marrow-1d
Rattus norvegicus, Enrichr library DrugMatrix

Set type: genes differentially expressed in rat or human cells and tissues after a compound
Resource: https://ntp.niehs.nih.gov/drugmatrix/

Up-regulated or higher (289):
Dot1l, Itgb2, Cdc25b, Slc16a1, Kdelr2, Cpeb4, Tpt1, Rab11b, Rasa3, Oxsr1, Ppp1r9b, Psma4, Pttg1ip, Zfx, Txnip, Sypl1, Fmnl3, Cs, Arf4, Atp6ap2, Ppp1cc, Notch2, Ctsz, Trir, Nek9,
Srgn, Tfrc, Lyz2, Igfbp5, Fhl1, Tuba1b, Top1, Anp32e, Tjap1, Hipk1, Tspan3, Ca2, Ap1s2, Mier1, Fth1, Skap2, Ppm1b, LOC685548, Npy, Rbm39, Dusp7, Rpsa, Nsmaf, Dock8, Afg3l2,
Bcas2, Uba2, Ubr7, Sec11c, Ncapd2, Ppp2ca, Csrp1, Mcm4, Cdkn2c, Srsf11, Evi2a, Ywhah, Fcna, Rheb, Emb, Mknk1, Rrm1, Psma6, Uqcrh, Stard7, Il16, Bcap31, Calm2, Slain2, Thada,
Rack1, Cert1, Rpl6, Mki67, Rpl12, Selenof, Pan3, Cggbp1, Tmem256, Cdc42, Ldha, Cxxc5, Atp5mc3, Vdac3, Mmp9, Nptn, Pcna, Usp1, Cdc50a, Cr1l, Rpl23, Rhoa, Sephs1, Tln1, Hspa8,
Fbxw11, Pias1, Ankrd10, Myh9, Ppm1a, Xpo7, Anxa1, Ndel1, Grk2, Rpl10, Prpsap2, Lamp2, Cnot8, Cbln2, Serbp1, Rhog, Ccl6, Wbp2, Lbr, Marchf6, Mrpl53, Prpf38b, Dennd5a, Alox5ap, Baz1a,
Kel, Fech, Cd63, Impact, Acta2, Ppp1cb, Selenop, Mgst1, Arl8b, Zfand6, Atp5pb, Stt3b, Rraga, Cmpk1, Vim, Atp2b1, Rbbp7, Cd48, Snrpel1, Rpia, Cox5a, Prdx2, Kat2b, Slc30a9, Ddx6,
Resf1, Tpm4, Lcp1, Uqcrc2, Cd36, G6pd, Ctla2a, Dstn, Serp1, Sptbn1, Ube2b, Nkg7, Canx, Pcbp1, P4hb, Arhgap11a, Slc40a1, Yipf5, Dlgap5, Rere, Nedd4, Ptprc, Ldhal1, Hk1, Ankrd13c,
Hemgn, Dynll1, Prc1, Hnrnpf, Nfe2, Slc38a2, Dnajc9, Ccdc47, Gbe1, Tagln2, Degs1, Cbfb, Snx3, Sephs2, Asns, Tubb5, Akap12, Tmed2, Cfl1, Ssr2, Stradb, Sparc, Gatad1, Tes, Gp5,
Hectd1, Rb1, Tubb4b, Fcnb, Ccna2, Nudt21, Cdr2, Exosc5, C17h6orf62-ps1, Nipsnap3a, Tprg1l, Tsc22d1, Cltc, Npm1, Rnasek, Als2cl, Kifc1, Usp14, Rnf10, Fgl2, Eif2s2, Hnrnpa1, Tmcc2, Atp5f1a, Akt1,
Hck, Emc10, Taf4, Cul3, Fam111a, Tram1, Copa, Cd74, Dhrs11, Hspa5, Usp7, Gdi2, H2ax, Gypc, Usp33, Lcn2, Nxt1, Pnrc2, Rnf130, Sdcbp, Ttyh3, Tnfsf13, Psma1, Rac1, Septin5,
Ptpn11, Ctbp1, Myadm, Hp1bp3, Azi2, Rpl10a, Hmgb2, Ptdss1, Raly, Plbd1, Cd44, Tmem14c, Uhrf2, Sub1, Dek, Sec11a, Prph, Hopx, Mcm5, Atp5f1d, Btbd1, Acp5, Ceacam1, Diaph1, Ppif,
Gars1, Rbm3, Timm23, Hmgn1, Ucp2, Akt2, Ivns1abp, Tacc3, Ifit1, Mpc1, HIAT1, Lrg1, Pabir1, Ptprj

Down-regulated or lower (311):
Abcb6, Abcf1, Abtb1, Acly, Acta1, Actl6a, Adprs, Aif1, Akap17a, Akr1a1, Alad, Alox15, Amfr, Anapc11, Anapc15, Ap2m1, Arid2, Arl2bp, Arl4a, Arl5c, Arrb2, Asb6, Atg101, Atg12, Atp6v0b,
Atp6v1c1, Baat, Bach1, Banf1, Bap1, Blk, Bloc1s2, Bpgm, Btf3, C1qa, C1qc, Calm3, Capg, Capn15, Carhsp1, Casp2, Casq1, Cbll1, Ccdc12, Ccdc22, Cd53, Cdca8, Cdh1, Cdipt, Cdk11bl1,
Chd3, Chordc1, Churc1, Ciapin1, Cib1, Cisd1, Ckm, Clpp, Cmss1, Cmtm7, Cnot9, Cnp, Coa5, Cog2, Cope, Cops4, Cops9, Copz1, Coq7, Cox14, Cox17, Dapk1, Ddx27, Ddx39a, Dennd4b,
Dhrs1, Dis3l, Dnajc15, Dnase1l3, Dpp7, Dync1li2, Eef1b2, Eef2, Eif2s1, Eif3g, Eif3h, Emc6, Erp29, Etfb, Ewsr1, Fam120a, Fam174a, Fancd2, Fbl, Fbxo7, Fbxo9, Fen1, Fip1l1, Furin, Gar1,
Gata1, Gda, Ggh, Git2, Glod5, Glrx3, Glul, Gmfg, Gnb1, Gpsm3, Gripap1, Gss, Gstp1, Guk1, Gusb, H1f0, H2az2, Hal, Haus4, Haus7, Hbs1l, Hdac1, Hddc2, Hip1r, Hmga2,
Hmgb1, Hnrnpm, Hp, Hypk, Inhbe, Ip6k1, Isca1, Itm2c, Itpa, Jak3, Kcnn4, Kdelr1, Khk, Klc1, Kmt2b, Lig1, Limd2, LOC312678, LOC366772, Lsm3, Lsm5, Lsm8, Lsp1, Luc7l2, Lyar,
Lyl1, Lypla2, Manbal, Map2k5, Mcpt1, Mgat3, Mgmt, Mif, Mmp14, Mpp1, Mrpl16, Mrpl28, Msl2, Mta2, Mtarc2, Mthfd2, Mvd, Mybpc2, Myl11, Nap1l4, Naxe, Ncaph2, Ndufa3, Ndufa5, Ndufaf8,
Ndufb11, Ndufb7, Ndufb8, Nedd8, Nlgn2, Nme1, Nop53, Npc2, Nsa2, Nsun2, Nudt16l1, Numa1, Nup107, Orm1, Osgep, Park7, Pcyt1a, Pecr, Pgap6, Pgls, Phb2, Phpt1, Pik3cd, Pitpna, Plac8,
Pld2, Pmpca, Pmvk, Polr1h, Polr2c, Polr2i, Popdc2, Ppa1, Ppie, Pqbp1, Prf1, Prg2, Prps1, Prr13, Psmb3, Psmc2, Psmc4, Psmd13, Psmd2, Psme4, Ptp4a3, Ptpa, Ptpn6, Pts, Puf60,
Pum3, Rab11a, Rab24, Racgap1, Rai14, Rapsn, Rassf5, Rbm10, Rbm17, Rec114, Rexo2, Rfc1, Rnpep, Rnps1, Rpl21, Rpl32, Rpl35a, Rpl39, Rps10, Rps11, Rps15, Rps17, Rps19, Rps3a, Rps6,
Rps8, Rsad2, Rsl1d1, Saal1, Sae1, Samm50, Sap18, Sdhb, Selenoh, Selenow, Septin9, Sert1, Sf3b2, Slc6a18, Slc7a7, Slpi, Smad5, Smarcc1, Smco4, Snrnp27, Spc24, Srsf3, Stat2, Stk10, Stmn1,
Sumo3, Supt16h, Swi5, Tcp1, Thoc5, Timm13, Tmem134, Tmem50a, Tmpo, Tnip1, Tnni2, Tnpo3, Tor1aip1, Tpcn1, Trnt1, Ube2f, Ube2r2, Ubqln4, Uqcc2, Urm1, Urod, Use1, Usp3, Vdac2, Vps4a,
Vps51, Vps72, Wdr1, Ybx3, Ypel3, Yrdc, Ythdf1, Zdhhc16, Zfp219, Zfp868, Zmat2
